orciprenaline-4248
Homo sapiens, Enrichr library Old CMAP

Set type: genes differentially expressed after treatment with a drug or compound
Resource: http://www.broadinstitute.org/cmap/

Up-regulated or higher (100):
SERPINB3, UPK3B, IL33R, S100P, THBD, GK, RB1, APAF1, PTPN11, CXCL2, IL33, WAPL, ANXA10, PITX2, CALCA, SH2D2A, PTK2B, SLCO2B1, ZNF287, UNC13A, ZMYND8, LRCH1, SKP2, KRT17, PLAAT2,
TNS1, INSL4, COL4A6, CD55, PDE4B, ABCA1, OR3A3, NCOA3, PRKG1, CEMIP, FAM76A, FLRT3, TMEFF1, KCTD14, FRMD4B, SBNO1, POU2F3, CTH, ITPR1, STC1, MAP7, NME5, PDE4D, CNTFR, IL11,
PATJ, BMP2, CREM, ZNF747, HOXB2, GK3, TRIM29, PTGES, SLC15A2, MAPK11, HLA-DRB1, CPM, NPY6RP, PTHLH, RANBP1, MCM3AP, DUSP1, PTPN21, ZC3H13, B4GALT1, PAOX, CD300C, BCL2A1, GPRC5A, MUC5AC,
LYPD3, AQP3, TGFB2, ACSM3, DMBT1, NF1, ISG20, TFCP2L1, EPAS1, PLA2G4A, AGPAT4, SMOX, MTMR8, HS3ST1, PITPNC1, TM4SF1, IFI44, FAS, TFF1, SSTR4, ANTXR1, PLK3, PHF14, PTBP3, TBL1Y

Down-regulated or lower (100):
IRF2BP1 SMAD7 SPTBN2 GTF2A1 CDC42EP1 ZYX USP20 ADGRB2 CXCR2 GLS2 GBX2 ADRB2 SLC44A1 TNRC6B SCN9A ZNF140 TLN1 OSMR MTSS2 KCNN1 LRRC37A4P CDHR2 CCDC198 RHOBTB2 SOX12
HMGCL CCN2 CAPN15 PRELID3A CCL2 ATAT1 PODNL1 CISH ANKZF1 PXDC1 SMA4 HDAC9 STEAP4 PPDPF FRMPD1 PCOLCE NOTCH4 PALM RPGRIP1L ZCWPW1 C22orf46P SLC9A1 LINC01963 SAP30L-AS1 HDAC7
CCN1 SMPDL3B GALNT14 DMTN ADAM23 TBC1D22B CNKSR1 LIME1 KANSL3 PRM2 PLBD1 TASL ERMAP AK5 INHBB CORT CCT6B RAPGEFL1 MYL9 SULT1B1 TESPA1 PRB3 CBX8 SF3B4 OSBP2
BIRC3 GABRP LRP3 TBKBP1 CNNM1 PKD1L1-AS1 KCTD17 ERN2 LLPH FAM86B1 IQSEC2 CPA4 SGK2 KRT34 RUNDC3B CPED1 KDM8 NACA2 ALDH3A1 SEMA4D FBXL15 EYA3 GRAMD2B EPHB6 PRR16
